# A549 DECITABINE 10NM 24H

Organism: Homo sapiens
Source: Enrichr library Sciplex Drug Perturbation Signatures 2025
Set type: genes differentially expressed after treatment with a drug or compound
Resource: https://jaspar.elixir.no/

Up-regulated or higher (500):
ABCC2, ABTB3, ACACB, ACBD6, ACOT7, ACTG1, ACTN4, ACTR3B, ACYP2, ADAM10, ADAM17, ADGRL1, ADIPOR2, AHNAK, AHNAK2, AK1, AKAP11, ALDH3A1, ANXA4, AP1S3, AP2S1, AP3M1, APLP2, APRT, ARHGAP35,
ARID2, ARPC5, ARPP19, ASF1B, ASPH, ATAD2, ATAD2B, ATG7, ATL2, ATP5F1C, ATP6V0E1, ATRAID, ATRX, ATXN7L1, AURKA, B4GALT5, BASP1, BCAP31, BCL9L, BLTP3B, BLVRB, BRCA1, BRD4, BSG, BTG1,
BUB1B, CALR, CANX, CARNMT1, CBX1, CBX3, CCDC138, CCDC142, CCND1, CCT6A, CD44, CD63, CD81, CDC6, CDK5RAP2, CEMIP2, CENPB, CENPE, CENPF, CENPK, CENPP, CEP55, CEP89, CHD1, CHLSN,
CHST11, CLPTM1, CLSPN, CLSTN1, CLU, CMSS1, CMTM7, CNIH1, COASY, COG5, COP1, COPE, COX4I1, COX8A, CRIM1, CROT, CSGALNACT1, CSNK1A1, CTSD, CUL3, CUL5, CUX1, CWC27, CYFIP1, DBF4B,
DCAF6, DDX56, DENR, DERA, DFFA, DHX15, DHX29, DIXDC1, DNAJB14, DNAJC10, DOCK5, DSPP, ECT2, EDEM2, EDF1, EFNA5, EIF2S1, EIF2S3, EIF4E, EIF4G1, EIF5B, ELF2, ELOF1, EMP2, ENO1,
ENOSF1, EPB41L4A, EPHX1, EPN2, EPS15L1, ERCC3, ERGIC3, F11R, FADS2, FAM120A, FAM135A, FAM174B, FANCA, FANCI, FAT1, FBXO11, FGFR1, FLNB, FNBP1, FTH1, FTL, GABRB3, GALNT14, GAPDH, GMCL1,
GNB1, GOLGB1, GOLIM4, GON4L, GPBP1, GPR107, GPRC5A, GPX2, GRB2, GSE1, GSK3B, GTF2F1, H4C3, HADHA, HARS1, HDLBP, HIPK2, HNF1A, HNRNPD, HNRNPF, HNRNPK, HNRNPL, HPS3, HSP90AA1, HSP90AB1,
HSP90B1, HSPA5, HTATSF1, HUWE1, IGF1R, IGF2BP3, IGFBP3, IL13RA1, IMMT, INTS14, IQCB1, IQGAP2, ITFG1, ITGA2, ITGA6, ITGB1, ITPRIPL2, JAK1, KATNIP, KCTD1, KDELR1, KIF11, KIF21A, KLHL25, KMT2A,
KNL1, KNTC1, KPNA1, KPNB1, KRT18, KRT19, KRT8, KRT81, KTN1, LAMA5, LBR, LCLAT1, LGALS3BP, LGR4, LHPP, LIN28B, LIN52, LMAN1, LMF2, LPCAT3, LRBA, LRP10, LRP11, LRRC58, LTAP1,
LUC7L, LUZP1, LY6E, LYPLA1, MACROD1, MAFK, MAP1B, MAP7, MARCKS, MAST2, MCM3AP, MCM4, MCM8, MDM4, MEGF9, MESD, MGAT5, MGME1, MGST3, MIA3, MICU1, MIS18BP1, MKI67, MMAB, MPP2,
MRFAP1, MRPL13, MRPS11, MRPS18B, MTCH2, MTFMT, MTHFD1, MTX2, MUSK, MYADM, MYDGF, MYH9, MYO19, MYO1E, N4BP1, NANS, NAT9, NCKAP1, NCOR2, NDUFA1, NEBL, NHERF1, NLN, NMT2, NOC2L,
NOL10, NOL4L, NOLC1, NOP56, NOTCH3, NPAS2, NPM1, NSD2, NT5C2, NUCKS1, NUDC, NUDCD3, NUMA1, NUMBL, NUP210, NVL, NXN, OAS1, OGA, P4HA1, PABPC1, PALS1, PARN, PBX1, PCMT1,
PCNX2, PCSK5, PDE10A, PDE4D, PDHX, PDSS2, PDZD8, PFN1, PHF14, PHGDH, PHLDB2, PHLPP1, PIBF1, PIR, PKM, PLCH1, PLEC, PLEKHA7, PLXNB2, POLA1, POLA2, POLK, POLR2I, POLR2L, PON2,
PON3, PPIB, PPIG, PPP2R2A, PRIMPOL, PRKCA, PRKCI, PRKDC, PRMT9, PROCR, PSENEN, PTK2B, PTPRM, PUM1, PUS7, PYGB, QSER1, RAB10, RAB12, RAB33B, RACK1, RAD23A, RANBP10, RANBP9, RAPH1,
RASSF3, RBBP6, RBM41, RBM47, RBMS2, RCC1L, RFWD3, RHOC, RNF4, RNFT2, ROCK2, RPL13A, RPL15, RPL19, RPL27A, RPL31, RPL38, RPL4, RPL5, RPLP0, RPLP1, RPLP2, RPN1, RPS19, RPS2,
RPS20, RPS6, RPS6KA3, RPS7, RPS8, RPSA, RRBP1, RREB1, RTN3, SCAF11, SCD, SDC1, SERBP1, SETD2, SFT2D2, SFXN1, SHPRH, SIK3, SIL1, SKA2, SKIC3, SLC23A1, SLC2A1, SLC2A6, SLC35B4,
SLC35F3, SLC38A6, SLC5A6, SMARCAD1, SMC4, SMG7, SOS1, SOX9, SPIDR, SPTBN1, SPTY2D1, SRBD1, SRRM1, SSR3, SSR4, STIL, STIM2, STK24, SUMF2, SUMO1, SUPT5H, SUZ12, SYNGAP1, SYNGR2, TAF3,
TAGLN2, TANC1, TBC1D14, TBC1D5, TCAF1, TESC, TGM2, THRAP3, TIMELESS, TLN1, TM9SF2, TM9SF3, TMBIM6, TMEM181, TMEM245, TMPO, TOB2, TOP3A, TOPBP1, TPI1, TPT1, TRIP11, TRIP12, TRIP13, TRMU,
TSC22D2, TSEN2, TSG101, TTC19, TTC27, TTL, TUBB, TUT7, UBAC2, UBE2E2, UBE2K, UBE4B, UBL4A, UBR4, UBTD2, UBTF, UGDH, UGGT1, UGGT2, UHRF2, URM1, USP32, USP33, USP37, USP8,
UTP20, VCP, VDAC2, VGLL4, VPS54, WASF2, WDHD1, WDR44, WNK1, XPC, YEATS2, YWHAB, ZDHHC21, ZFAND5, ZFP36L1, ZMIZ1, ZMPSTE24, ZNF106, ZNF146, ZNF148, ZNF280D, ZNF292, ZNF43, ZNF618, ZRANB3

Down-regulated or lower (499):
AAK1, AARS1, ABCC1, ABCC3, ABCC4, ABHD2, ABI2, ACBD3, ACTR2, ACTR3, ADAM9, ADD3, ADGRG6, AFDN, AGAP1, AGPS, AGR2, AKAP10, AKR1B10, AKR1C3, AKT3, ALCAM, ALDH1A1, AMIGO2, ANK3,
ANKRD44, ANXA1, AOPEP, APP, ARFGEF3, ARHGAP24, ARHGAP26, ARHGEF11, ARHGEF28, ARID1B, ARID4B, ARMH3, ASAP1, ASH1L, ATE1, ATP1A4, ATP1B1, ATP2A2, ATP5MC2, ATP9A, ATXN1, ATXN2, ATXN3, AUTS2, BAZ2B,
BCAS3, BCL2L1, BICC1, BICD1, BIN3, BIRC6, BMPR1A, BMPR1B, BNIP2, BPTF, BRAF, CA12, CACNA1D, CACNA2D1, CACNB2, CALD1, CALU, CAMK2D, CAMKMT, CASD1, CCDC92, CCNT1, CCSER2, CDC42BPB, CDC50A,
CDK12, CDK13, CELF1, CEP112, CEP295, CEP85L, CFLAR, CHCHD3, CHD3, CHD6, CHPT1, CLASP1, CLDN2, CLIP1, CLIP2, CNKSR3, CNNM2, CNOT2, CNOT9, CNTLN, CNTN1, CNTNAP3, CNTNAP3B, COBL, COL18A1,
COL4A3, COL4A5, COMMD1, CP, CPEB2, CPPED1, CPT1A, CRLS1, CSNK2A2, CYB5B, CYP24A1, DAPK1, DCAF10, DCBLD2, DDX52, DENND1A, DENND4A, DHX32, DHX34, DHX57, DIAPH2, DIP2B, DIS3L2, DLG5, DNAAF9,
DNPEP, DOCK10, DYRK1A, EBF1, ECPAS, EDARADD, EEIG1, EGLN1, EHBP1, EHMT1, ELL2, ENSA, EPS8, ERC2, ERRFI1, ETNK1, EWSR1, EXOC6B, EXT1, FAM107B, FBXL20, FBXW11, FCGBP, FCHSD2, FER,
FGD6, FGL1, FHIT, FMNL2, FN1, FNDC3B, FOXJ3, FOXN3, FOXP1, FRAS1, FRMD3, FRMD5, FSTL4, G3BP2, GALNT15, GBE1, GCLM, GEN1, GGNBP2, GMDS, GNAQ, GNAS, GNE, GNPDA1, GOLGA8B,
GOLM2, GOSR1, GPATCH2, GPCPD1, GRB10, GTF3C4, GULP1, H2AC6, HDAC4, HEATR5A, HECTD1, HECTD4, HERC4, HIF1A, HIP1, HKDC1, HM13, HMOX1, HNRNPC, HOOK3, HSPD1, IARS1, IDH1, IFT74, IFT81,
IGF2BP2, IMMP2L, INSR, INTS3, IP6K2, ITGB5, JMJD1C, JPT1, JUND, JUP, KANK1, KANSL1, KANSL3, KDM5A, KIAA0232, KIAA0586, KIF13A, KIF3C, KIF5B, KLF12, KMT2C, KPNA4, KRIT1, KRT7, LAMC1,
LASP1, LDLRAD4, LIN9, LIPH, LLGL2, LNPEP, LPAR1, LPGAT1, LRP5, LTBP1, MACF1, MACO1, MACROD2, MAGI2, MALT1, MAML3, MAP2K5, MAP3K20, MAU2, MBD5, MCM5, MCU, MDM2, MED13, MICAL2,
MINK1, MKLN1, MLPH, MLXIP, MORF4L1, MPG, MPHOSPH9, MRTFA, MSL2, MTUS1, MYLK, MYOF, N4BP2L2, NBEA, NBEAL1, NCOA2, NCOR1, NEDD4, NEK7, NF1, NFAT5, NFX1, NINL, NIPSNAP1, NLK,
NOL11, NOVA1, NPEPPS, NQO1, NR3C1, NR4A2, NR5A2, NRG1, NSD3, NSMCE2, NT5C3A, OPHN1, OSBPL9, OSGIN2, P4HB, PACS1, PAFAH1B1, PALLD, PAN3, PARD3B, PATJ, PCSK6, PCYOX1, PDE3A, PDE8B,
PDS5A, PER2, PHACTR2, PHC3, PIAS1, PILRA, PLCB1, PLCB4, PLS1, POC1B, POGZ, POU2F1, PPM1H, PPP1R13B, PPP2R5E, PPP3CA, PPP5C, PPP6R3, PRDX1, PRELID2, PRICKLE2, PRKAA1, PRKAA2, PRKAR1B, PRKCE,
PRKCSH, PSD3, PSME4, PTCD3, PTK2, PTPN12, PTPRF, PTPRG, PTPRJ, PTPRK, PXDN, R3HDM2, RABEP1, RABGAP1, RABL6, RAD23B, RAD54L2, RALGAPA1, RALY, RAP1B, RAP1GAP2, RARRES1, RB1CC1, RBFOX3, RBPMS,
RERE, RHBDD3, RHOBTB1, RHOBTB3, RHOF, RHPN2, RICTOR, RIN2, RIN3, RNASEH1, RND1, RNF19A, RNF213, RPL23, RPL37, RPN2, RPS14, RUNX1, SBF2, SBNO1, SDCCAG8, SEC23A, SEL1L3, SEMA3A, SEPTIN6,
SETBP1, SF3B1, SFTPA2, SGCD, SH3D19, SH3KBP1, SHANK2, SHTN1, SIRT1, SLC1A5, SLC20A2, SLC22A3, SLC25A2, SLC25A21, SLC38A2, SLC39A11, SLC39A14, SLC41A2, SLC4A7, SLK, SLX4IP, SMIM14, SMOC1, SMYD3, SNAPC3,
SNX29, SNX9, SPPL3, SRGAP1, SRP72, SRPK1, SRSF4, SSBP1, ST6GAL2, STAT3, STK39, STRN3, STX6, STX8, SUGP2, SUMF1, SUPT3H, SVIL, SYT1, SYTL2, TAF15, TALDO1, TAOK3, TBC1D15, TBL1X,
TBX18, TCF12, TCF25, TCP1, TENM3, TFPI, TFPI2, THSD4, THSD7A, TMTC2, TNFRSF10B, TNFRSF1A, TNFSF15, TNRC18, TNRC6B, TOM1L1, TOR1AIP2, TP63, TPM1, TPX2, TRA2A, TRAK1, TRIB3, TRIO, TRPM7,
TSPAN14, TTC28, TTLL10, TUBGCP5, TUFM, TUG1, TUT4, TXN2, TXNRD1, U2SURP, UBE2H, UBE3C, UBE3D, UEVLD, UNC13A, UNC13B, USO1, USP25, USP34, USP36, USP9X, UTRN, VCAN, VHL, VMP1,
VPS13C, VSIG10, VTI1A, WDFY3, WDPCP, WDR59, WDR70, WWC2, WWOX, XYLB, YY1AP1, ZBTB20, ZFAND6, ZFP64, ZKSCAN1, ZMYM2, ZNF326, ZNF33A, ZNF609, ZP3, ZSWIM5, ZSWIM6, ZSWIM7, ZZZ3
